Gene list: BRD-K63712590_N-[4-(4-Methoxy-phenyl)-thiazol-2-yl]-2-(4-methyl-[1,2,4]triazolo[4,3-a]quinolin-1-ylsulfanyl)-acetamide MLS-0425688.0001_HEPG2_6.0_h_10.0_um
Species: Homo sapiens
Database: Harmonizome dataset LINCS L1000 CMAP Signatures of Differentially Expressed Genes for Small Molecules
Set type: small molecule perturbation
Association: gene-small molecule associations by differential expression of gene following small molecule perturbation
Measurement: gene expression by L1000 assay

Increased expression (36):
- SDC4 (syndecan 4)
- NPTX2 (neuronal pentraxin 2)
- TACSTD2 (tumor associated calcium signal transducer 2)
- ZBTB35 (zinc finger and BTB domain containing 35)
- SH2B3 (SH2B adaptor protein 3)
- PSPH (phosphoserine phosphatase)
- TPM4 (tropomyosin 4)
- ARG2 (arginase 2)
- LAPTM4B (lysosomal protein transmembrane 4 beta)
- CAV1 (caveolin 1)
- NELL2 (neural EGFL like 2)
- TLR4 (toll like receptor 4)
- ATP9A (ATPase phospholipid transporting 9A)
- IGHM (immunoglobulin heavy constant mu)
- PTPRK (protein tyrosine phosphatase receptor type K)
- IER3 (immediate early response 3)
- HOXB6 (homeobox B6)
- ZFP36L1 (ZFP36 like 1 zinc finger CCCH-type)
- TM4SF1 (transmembrane 4 L six family member 1)
- CCL20 (C-C motif chemokine ligand 20)
- PLCB1 (phospholipase C beta 1)
- ICAM1 (intercellular adhesion molecule 1)
- EGR1 (early growth response 1)
- JAG1 (jagged canonical Notch ligand 1)
- 1060P11.3
- MAFF (MAF bZIP transcription factor F)
- IGL (immunoglobulin lambda locus)
- KRT18 (keratin 18)
- DDIT4 (DNA damage inducible transcript 4)
- HOXB2 (homeobox B2)
- C5AR1 (complement C5a receptor 1)
- RNASE1 (ribonuclease A family member 1, pancreatic)
- MT1E (metallothionein 1E)
- MSLN (mesothelin)
- CD93 (CD93 molecule)
- CAV2 (caveolin 2)

Decreased expression (21):
SERPINE2, SLC27A2, GATM, NRIP1, PAN2, COCH, NPRL2, PTER, MAP7, FBXL12, AP2B1, TPBG, RCAN1, SLC26A2, POLG2, FOLR1, GAPDH, CA12, MYB, TAF15, ABCC5
